Organism: Homo sapiens
Source: Harmonizome dataset CM4AI KOLF21J CRISPRi Gene Perturbation Atlas
Set type: gene perturbation
Association: gene-gene perturbation associations by differential expression of gene A following perturbation of gene B
Measurement: gene expression by RNA-seq

Increased expression (226):
HLF, TMEM100, AADACL4, PAX6, TUBB1, CIITA, PECAM1, C12orf71, ABCG5, PTGER1, GSTM5, KRT27, CD6, RASL10A, ASB15, BTC, MAGEA2, ZEB2, RAX, ZNF467, UNC13C, MROH2B, LCN12, SPNS2, ARSH,
FGF8, PRSS21, SMCO1, CD34, WNK4, CEACAM20, GPRC5A, PGPEP1L, GPAT2, MAS1, RGPD3, CD69, TMEM89, OR5V1, CRYGB, BMP2, AIPL1, MPP4, MYL2, TGM1, XPNPEP2, LOC124906892, CFAP119, DNAAF8, PMIS2,
LBHD2, VSIR, ZNF728, MCHR2, IFIT1B, SLC25A2, VXN, MINDY4B, COXFA4L2, ACKR5, SAXO5, SPATA31F3, LY6S, EXOC1L, FAM237A, CIMIP3, H4C12, BDKRB1, GPR37L1, ABCA9, GGACT, OR2AT4, IDO2, MAGEB2, CCIN,
OR2A25, NRN1, KLHL35, MS4A6E, CCR3, CDSN, C4orf50, HNF1B, ASIC3, GDF7, VCX3A, ADIG, GTSF1, SASH3, CCR7, FOXL1, ADGRA1, ALOXE3, BCO1, MS4A7, ISL1, TEKT2, TEKT1, PPP1R14D, CYP26B1,
OR2L3, CGB7, CCDC27, RSPH10B2, AQP8, PCP2, ADAM7, SULT2A1, CPA3, PAGE4, ALDH3B1, CXCR6, FGR, ORM2, PCDHAC2, IL25, SFTA2, DRC1, TEX29, ZNF831, GCNT3, ALDH3A1, RGS8, AKR7A3, ITGB2,
SLC17A8, TF, ZC3H12D, RBM24, SI, NR5A1, GPR68, OR52N5, DQX1, SCGB1A1, MLC1, NOG, OR56B1, SMAD9, MR1, TP53AIP1, TEX35, CHRM1, GP1BB, ALAS2, CHRM4, MORC1, FUT5, POU3F3, TM4SF1,
KCNA6, FOXP3, POF1B, LCNL1, SLC34A2, CARD9, SYTL4, CCDC152, YIPF6, SULT2B1, CCDC184, SLC30A8, NAT14, ATP11C, EGLN1, TSPEAR, ZNF628, ST8SIA4, RAB31, GTF2H5, VEGFD, SPATA32, DGAT2L6, ATP5MGL, PABPC1L2B,
VAC14, DMKN, IMP3, ABCA10, TEX11, ADRB2, CCDC92B, PDZD7, MTMR11, ACE, PDK3, WASHC2A, TMEM14B, PLPPR2, PPP1R13B, BUD31, KCNN3, GMCL1, ELP6, DMRTA1, PLCXD3, ANKDD1B, FGFR1, TRAM1, STAM,
PNMA8B, SDHAF3, EPS15L1, MESP2, PPP1R37, NUDT18, SEC14L6, ZNF148, TAFA5, WDR25, AACS, FRRS1L, GM2A, SRP14, RPN2, TBC1D7-LOC100130357, MAP3K13, UBE3A, ZDHHC19, SP8, DCP2, ORAI2, PANK2, RIMS2, RO60,
ZCWPW1

Decreased expression (97):
H2AC4, WNT3A, SLC4A9, ERN2, RCSD1, SLC22A13, RPL3L, DRC5, FAM216B, GYS2, GAD1, NWD2, REEP1, RUFY4, CD5, IL4I1, DUSP9, RAB36, IL16, ADPRH, BARX1, TMEM179, GZMM, NPNT, ACTA1,
LGALS7B, TAS2R30, CES3, P2RY2, TSPAN32, GABRB1, ETNPPL, MYF6, MB, BHMT, FIBIN, INSM1, GDPD4, SMKR1, HTR1E, KRT17, APP-DT, CDH12, SAXO2, GPATCH2, GABRP, ZBTB45, GATAD2A, GOLM2, UAP1L1,
PHYHIP, TNS4, APBB3, KLHL3, TRIM39, APCDD1L, NHEJ1, CYCS, EEA1, ERICH1, CCDC77, EIF2S1, ZFP69, CYTH3, RBM15, ZNRD2, COL4A5, PI15, PIERCE2, INKA1, ABI3BP, ELN, SLC25A16, H4C3, EOLA2,
CPOX, TRAPPC8, TADA1, RAB3D, GXYLT1, FCF1, TNRC6C, NOMO2, KBTBD4, AKT3, MTFR2, MADD, CIB2, ERVH48-1, CENPN, PFKM, LTBR, MAPK1IP1L, AP3B2, CRLF3, MALRD1, MEF2D

Set: CSPG4
chondroitin sulfate proteoglycan 4. A human melanoma-associated chondroitin sulfate proteoglycan plays a role in stabilizing cell-substratum interactions during early events of melanoma cell spreading on endothelial basement membranes. CSPG4 represents an integral membrane chondroitin sulfate proteoglycan expressed by human malignant melanoma cells. [provided by RefSeq, Jul 2008] (NCBI Entrez Gene Database, 1464)
